Organism: Homo sapiens
Source: Enrichr library Drug Perturbations from GEO
Set type: genes differentially expressed after treatment with a drug or compound
Resource: http://www.ncbi.nlm.nih.gov/geo/

Up-regulated or higher (158):
MT1H, C3, GPC3, SELENOP, SQLE, DCTPP1, HPR, PEG3, SERPIND1, RPS13, PRDX1, RPS4X, FN1, RACK1, ACTB, ACAT2, HSPA1A, MT1HL1, TMA7, CD63, LOC100505584, TMEM123, GPX3, HP, ACSS2,
RPS2, RPS7, TPT1, NPC2, RPL11, AKR1B10, DYNLL1, ITIH3, CTSA, CCL20, AKR1C2, APOA1, SERPINF1, TP53INP2, DCAF6, ACLY, APOE, RPL37A, LITAF, RPS17, IFI30, FTL, FASN, RPS21, HSP90AB1,
KLB, SERPINA5, APOA2, TTR, DNAJA1, EPHX1, RPL27, AKR1C1, MT-CO1, RPLP0, MT-ATP6, AFP, AHSG, SCD, AGT, MT1E, SAA4, CES1, APOC3, MT-ND2, FGG, RPS3A, HMGCR, CYP1A1, ASS1,
RPL9, DLK1, RPL34, FDFT1, CTSB, MT-CO2, APOB, RPS15A, RPL23A, ITM2B, DNAJB1, HSPA1B, GAPDH, FTH1P5, RPL13AP6, HSPE1, PEBP1, RAB5IF, SULT2A1, SLC13A5, IDH1, GLUL, A2M, RPS3, SERPINA1,
IFITM2, RPL41, MSMO1, MT1X, APOH, EEF1A1P9, UBC, MT2A, ACTG1, NEU1, HMGCS1, HSPA8, GSTO1, CD7, MT1F, TUBB2A, HSP90AA1, RPS23, DHCR24, RPL39, DBI, RARS1, RPS28, RPS12, ASAH1,
MT-ND3, PRKAR1A, IFITM3, AKR1C3, ID2, MT-CO3, LDHA, MT-ND4, HAMP, MT1G, FABP1, RPS18, RTN4, RPS26, APOC1, IDI1, ALB, SERPINA3, CIDEB, SERPINA6, RPS6, SC5D, EEF1A1, NFKBIA, HSPH1,
BHLHE40, MAGED1, TF, ANXA4, SLC25A5, NCOA4, RPS16, VAT1

Down-regulated or lower (442):
DNAJB11, ANXA5, HMGB2, C1QBP, BLOC1S4, EIF3CL, IPO5, SARS1, EIF3I, MORF4, CRYZ, ENC1, RABGGTB, AARS1, PRDX4, RRM2, PHGDH, POLR2G, PUM2, KRT18, PPA1, POM121C, ACSL3, SLC1A5, RBMS1,
UBE2E3, DUSP6, AJUBA, CCNB1, NME1, NPIPA1, PABPN1, ENOPH1, TBCA, MMADHC, RBBP7, S100P, LRRC8D, TUBA1B, GAS5, CNOT1, SELENOF, HNRNPC, YWHAQ, LTAP1, SNHG19, SEC11A, SNRPG, PDF, CLIC1,
NHERF1, GMDS, GOT1, NDUFS5, SF3B5, PSMG2, ERH, SSR3, SF3B6, NME1-NME2, SLC3A2, ERRFI1, PHB2, ANP32E, RPN2, SMIM26, NQO1, NUS1, ABCE1, GPT2, SUPT16H, HNRNPA3, DDX21, CCNA2, GMPR2,
SNTB1, NPTN, SNX5, TPX2, ILF2, XPOT, EIF2S3, NDUFAF3, DDX39B, NDUFV2, PPIL1, BCAT1, SNRPB, CNOT7, TUBB, SNRPD3, PARK7, GGCT, PYCR1, SLC7A5, PCBP1, SDF2L1, IFRD2, DDX18, RPS9,
XRCC5, FUCA2, CTH, CCNG1, ARL6IP1, SEC61B, ADGRG6, BOLA3, LGR5, ATXN10, IPO7, YARS1, TMSB10, SELENOS, CDC20, YME1L1, MAP1LC3B, PHYHIPL, SERP1, H1-0, TRMT11, PABPC3, ITIH2, RTRAF, HYOU1,
RPA3, HSD17B11, CCT3, YWHAZ, TOMM20, CDK4, PRPF8, SLC2A3, ZNF512B, ISCU, FOXQ1, SSR4, VCP, JAGN1, SEC61A1, RMI2, NME4, PTDSS1, PABPC4, SRP9, NFIL3, TMEM258, SNRPC, GCLC, CSE1L,
NONO, SURF4, PRC1, PFN1, HHEX, RPS6KA3, IPO4, CDR2, MAPRE1, KPNA2, UBE2C, IGFBP1, TXNDC12, HERPUD1, LBR, GOLPH3, MTHFD2, VLDLR, PRELID1, ABHD14A, LINC00621, GDI2, DEPDC1B, PDCD10, DKK1,
ARFGEF2, NDUFA1, PSMA1, RPL22L1, PPM1G, MAD2L1, NAE1, GHITM, ZFAS1, NSA2, EML4, FBL, MTIF2, SRM, PNRC2, EMG1, NAP1L1, COX7A2L, HNRNPK, EIF3E, AKIRIN1, TYMS, EIF4B, EIF4A3, CALR,
GLDC, DSP, APEX1, PTTG1, MAL2, MRPL33, SERBP1, NOTUM, MRPL37, KIF5B, SNHG1, TOX3, UQCRH, BZW1, WARS1, SNHG16, KARS1, MANF, TUFM, NARS1, CSNK2B, NHP2, H3-3B, BUB1B, PRMT5,
HACD3, EPB41L4A-AS1, ZFAND1, MYC, ALDH1A1, CSDE1, RPL36A, BNIP3, TRIM28, ADSL, TRIB3, ANP32B, CRELD2, PEG10, AP3S1, SLC1A4, IARS1, UQCRC1, CCT7, PLK1, DDOST, RBBP8, IARS2, HAUS4, ASGR2,
SLC38A2, EPRS1, HNRNPR, EIF2S2, TOP2A, RELN, ATF4, PLAC8, RUMY4, NOB1, PRPF19, EIF3D, ROBO1, LIN28B, SPCS2P4, EIF3H, SEPHS2, RNPS1, H2AZ1, RAC1, DEK, DKC1, NAT10, XRN2, GCSHP5,
RCN1, TMEM230, PSAT1, PTP4A2, SET, RAN, ZWINT, LOC399491, UTP4, PPP1CC, EIF4H, PSMD14, STARD7, GFPT1, NUSAP1, TM9SF2, HNRNPDL, SAT1, TUBG1, RPL8, RAB6C, EXOSC8, JTB, PRMT1, CCT5,
ETFA, TMX1, EEF1D, NDUFAB1, PA2G4, COX8A, MIR21, MRPS27, FKBP1A, ERLEC1, HDGF, YAP1, RPL12, CCT2, IMPDH2, OSTC, TCEA1, KPNB1, COCH, AIMP1, RPS8, GARS1, ROCK2, SLC35B1, IER3,
SNRPF, ARF4, GORASP2, OSBPL9, SRP72, DANCR, EIF5, CHCHD2, EIF1, NUDT21, PNRC1, TMED2, CBX4, DARS1, PFN2, SLC25A6, CRLF1, ALDH2, TARS1, TGFBR2, C19orf48P, SLC2A14, ASNS, PSMG1, RBCK1,
PKD1P1, ALG8, PSMA6, ATIC, PRNP, LOC100505937, CCNB1IP1, YWHAE, ERP29, RNF44, DDIT3, SLC7A11, DNAJA3, PUM1, MST1, SLC38A1, USP1, SSRP1, DDX1, PTGES3, HSPA13, SEC31A, CDKN1B, MTHFD1, GPX1,
RPLP0P6, RAD21, IER2, CKS1B, CHCHD3, SNHG32, ARHGAP18, VDAC2, SERINC1, SINHCAF, EIF4EBP1, TUBB4B, PPIL3, CEBPB, PCK2, CDC123, YBX1, VEGFA, ODC1, SHMT2, AHCY, SLC19A2, GNL3, SNHG8, NPM1,
UBA2, NOP58, METAP1, VPS52, AIMP2, GLUD1, WDR12, SNRPA, TGFBR3, MRPS24, MIS12, MRPL15, CCN2, MLH1, STAU1, SRSF9, PTBP1, CLDN1, ATP5F1B, MARS1, DDIT4, RSL24D1, KLHDC2, KLHDC7B, SLIRP,
MAPK6, PCLAF, MRPS35, HSPA9, CYFIP1, SELENOK, OXA1L, DNAJB9, TMEM14B, INHBE, HMGN2, STOML2, ETV4, NELFCD, STK24, EIF2A, MRPL3

Set: 2,2',4,4',5,5'-Hexachlorobiphenyl   (PCB-153) 37034 human GSE6878 sample 3350
Study: GSE6878
